Set: CRCGN015_MCF10A_48H:A20
Species: Homo sapiens
Database: Harmonizome dataset Carcinogenome Chemical Perturbation Carcinogenicity Signatures
Description: n-[4-(5-nitro-2-furyl)-2-thiazo?lyl]formamide 32.78 um perturbation at 48 h in MCF10A (Carcinogenome)
Set type: small molecule perturbation
Association: gene-small molecule perturbation associations by differential expression of gene following small molecule perturbation
Measurement: gene expression by L1000 assay

Increased expression (24):
- COQ8A (coenzyme Q8A)
- USP7 (ubiquitin specific peptidase 7)
- CXCR4 (C-X-C motif chemokine receptor 4)
- ADAM10 (ADAM metallopeptidase domain 10)
- TBXA2R (thromboxane A2 receptor)
- MAST2 (microtubule associated serine/threonine kinase 2)
- SIRT3 (sirtuin 3)
- PCDH12 (protocadherin 12)
- TUBG2 (tubulin gamma 2)
- CHRNB1 (cholinergic receptor nicotinic beta 1 subunit)
- ECM1 (extracellular matrix protein 1)
- WIF1 (Wnt inhibitory factor 1)
- SYNPO2L (synaptopodin 2 like)
- PYCR1 (pyrroline-5-carboxylate reductase 1)
- TNFRSF4 (TNF receptor superfamily member 4)
- RAMP2 (receptor activity modifying protein 2)
- GTPBP3 (GTP binding protein 3, mitochondrial)
- MYH7 (myosin heavy chain 7)
- ANK1 (ankyrin 1)
- TLR2 (toll like receptor 2)
- SLC75A1 (solute carrier family 75 member 1)
- CER1 (cerberus 1, DAN family BMP antagonist)
- WNT11 (Wnt family member 11)
- MYLK3 (myosin light chain kinase 3)

Decreased expression (15):
PSMD10, S100A8, VPS28, WASHC4, CRYL1, DPP8, EXOC1, PRSS23, IGFBP7, DUSP6, ARL8B, MPHOSPH8, MGLL, PSPC1, ZNF84
